Organism: Homo sapiens
Source: Harmonizome dataset DeepCoverMOA Drug Mechanisms of Action
Set type: drug perturbation
Association: gene-small molecule associations by differential expression of gene following small molecule perturbation
Measurement: protein expression by mass spectrometry

High expression (98):
MARCHF7, TTLL4, CEP152, DNAH12, PLEKHG1, NCKAP5L, KMT2B, SAXO6, QSER1, PLEKHH2, NAV3, TRIM29, DENND4A, M1AP, CHST12, ASNSD1, COL7A1, ZNF160, SLF1, POLR1D, RPS17, FEN1, AZIN1, MRAS, KRIT1,
MAGEA6, VTA1, UBE2A, NEIL3, EMILIN2, PAQR7, SYF2, KIF3B, RPL13A, MAP3K20, SLC1A3, PSRC1, CINP, ZFP1, DIXDC1, HSPA12B, SH2B2, HERC4, MRPS18C, PSMD4, PTBP2, ZBTB40, COA5, F3, REX1BD,
HSF2, ZNF286A, MCTP2, DNAJA2, POTEE, ABCB4, CDK14, PRXL2C, PLXND1, JAK2, GTF2A1, SLBP, ARHGEF39, LTBP1, PLPP2, PROCR, TRMO, SYTL3, FKBP4, MCTS2, KLHL21, KCNK1, CCDC167, YIF1B, ST6GALNAC4,
H4C1, DTX2, RHOC, PUSL1, ZNF552, RNF6, RNF166, SLC25A28, SEMA6B, LIN7A, BRD7, ODC1, COX10, WHAMM, KLHL26, WASF3, LYAR, ALDH1A1, TMEM248, DEPDC1B, HSPA8, KATNIP, NAP1L1

Low expression (100):
ZG16B, SERINC1, PIP, NAAA, ASAH1, JUN, CES3, TTYH3, BHLHA15, MITD1, SNX11, PPT1, ZCCHC14, CPN1, WDR19, USP19, MBNL2, AP5Z1, FGA, ZNF524, SPTB, LIPA, KCTD18, TTN, SLC43A2,
PPP1R11, H1-0, TMTC2, PLIN2, PRMT8, RAB3C, ABTB3, F2RL1, DOLK, LAPTM4A, PIP4P1, NDRG1, NPHP1, PLEK, ZNF646, ARHGEF6, SGSH, DNAJB9, TMBIM6, GSTO2, FN1, BMP1, NPHP3, MFSD6, GNPTG,
REV3L, HAL, CCDC158, SLC6A8, TUBAL3, INHBA, THBS1, ARHGDIB, SEPTIN5, GPN3, TMED3, TRANK1, RMND5B, ZC3H12C, NAXD, ACSS2, MT-ND4, C1QTNF3, DHRSX, CCN2, PSAP, CLIC4, AKR1C3, CBR4, ABLIM2,
RNF123, NDUFA11, SCO1, NEMP1, FKBP7, DUSP6, PCMTD2, RNF130, SYTL1, NUDT6, CRIP2, PLEC, PCGF3, CRIP1, GALE, NRBF2, HACD2, F13A1, FCHSD1, QTRT1, F5, APOE, ISG15, TMEM259, MEX3D

Gene set: EPZ004777
Link: https://pubchem.ncbi.nlm.nih.gov/compound/56962336
